Organism: Homo sapiens
Source: Enrichr library HDSigDB Human 2021
Set type: gene signatures collected for Huntington's disease research
Resource: https://www.hdinhd.org/

Genes (285):
ARPP21, GPRC5B, KCNQ5, MYH7, ID2, CAMK2G, CPEB4, TNFRSF25, GDPD5, RAB40AL, GMFB, USP2, PTPRF, FBXL3, CASK, FAR1, RIMS2, ANKRD33B, ITIH5, ZMYM5, ERGIC2, UQCRC2, RCAN2, PRADC1, ENC1,
USP9Y, BMP1, ITPR1, LPL, BDNF, NRCAM, NET1, GFRA2, CACNA2D1, NEFM, EIF3A, CDH11, PDE7A, GABRB2, RSPO1, KPNA1, ARPP19, INCENP, PTN, FHIP1B, RAB3C, CITED4, ZDHHC14, DBP, ZBTB16,
NAA15, TBL1Y, H2BC8, HNRNPLL, ADCY9, DHX30, SYNE2, MGLL, SOWAHA, PCMTD1, TANC1, LPGAT1, ZFYVE21, DIPK2A, OXR1, EMSY, HNRNPA3, TTL, KLF10, LIN7B, PLCB1, BHLHE40, LINGO1, SMYD2, PHACTR1,
GABRD, CATSPERZ, USP9X, ELAVL1, MSH6, RPIA, FGFR1OP2, NR2C2, NFIX, GUCY1A1, HIF1A, TRPC3, TTC13, ITGAV, DCK, CHN1, AIMP1, TTC14, FBXW7, MAGI2, MYL4, APC, CCNH, NGEF, DCX,
CSNK2A1, CUX1, RASGRP1, RIN1, MYO5A, DOC2A, FDFT1, TAB2, HMGCR, CDADC1, STRBP, TMEM109, TRIM37, ITGB5, SEMA4A, KCTD1, HIPK3, GABRA1, RYR2, AVPI1, GABRB3, RSRC2, H2BC10, CSMD1, PDZRN3,
ALCAM, CAP2, ARHGAP5, CORO1A, PTGS2, ACAD11, MARCKSL1, DDHD1, GRIA3, TYRO3, NPTXR, DDIT4L, ITPKA, CBL, GPT2, RAB40A, DGKZ, NAPA, H2BC7, DDX6, CAMK4, NPC1, PSIP1, SACS, FMOD,
NRG3, NETO1, DUSP1, LRRC4, MAP3K5, DNAJC21, UHMK1, TTC3, BZW1, NLK, OLFM1, CCL27, HSP90B2P, RBM39, CXCL14, H2BC11, PLXND1, CSNK2A3, RASD2, LAMP5, CRIM1, EPHA4, UBE2V2, H2BC4, H2BC5,
BTBD10, LASP1, MALAT1, PPP1R7, ZNF148, SRF, IGFBP4, STARD8, KIF1C, NPNT, BBLN, SLC12A2, CCNT2, ZMYND8, ZFPM1, GAD1, WNK1, TNNT2, MAP2, PEX3, IGFBP5, KIF5C, SYNE1, ABCD2, JDP2,
TPR, CACNA1A, GP1BB, DEK, EPM2AIP1, FUT8, ARC, RBM5, EGR2, ADORA1, KCNB1, REXO4, R3HDM1, TFRC, BTF3L4, H2BC6, PAPOLA, PTPRD, SEMA7A, DNM1L, ATP2B2, CCN2, S100A6, RGS8, NR4A1,
MACIR, PARM1, FRMD6, NCBP2AS2, MAPK6, RASL10A, DIO2, SPEG, DUSP14, PI4KA, KIAA1217, AGFG1, BRINP1, MAST3, DNAJC2, RGS4, SYNCRIP, NPHP3, PPARGC1A, HSP90B1, PFKFB2, RABEP1, NECTIN3, TBCE, SENP2,
CCKBR, CAMKK2, RAB40B, IGFBP6, KCNMA1, MYH6, FHOD3, NUMB, COL19A1, VIP, COCH, FUT9, SCN1A, CHST11, EPB41L1, KALRN, MIDN, SMC6, SYT1, TNNC1, LANCL2, HOMER1, CPD, HS2ST1, FBXO33,
ATRX, DCLK1, H2BC21, TBL1X, CCDC88A, MED1, TPP2, EPOP, KDM5A, COPS2

Gene list: Genes Down-Regulated In Expression In Forebrain Of 4 Wk SCA1 Spinocerebellar Ataxia 1 Mice GSE2867
Study: GSE2867
